Silenced gene: ZMAT1
Species: Homo sapiens
Database: CM4AI KOLF21J CRISPRi Gene Perturbation Atlas, Harmonizome

Up-regulated genes (202):
FAM90A12 GPR61 HBA2 SPINK9 TRIM60 C1orf162 LRIT3 EDN2 FGF13 CATIP VAV1 IFIT3 CPA2 COA3 FMO1 DGAT2L6 UPB1 PPP1R27 PDYN SFTA2 TNFRSF12A CALHM3 GLB1L2 NOTCH2NLB GRAP
SPEM1 CMPK2 TFEC MYO3A CFAP184 UTS2R ZNF787 SLC6A18 GUCY1A1 ABI2 ADRA1B OPRL1 OR1L6 LYZ INO80C C10orf105 LRRC56 SLC22A24 EEF1B2 ITGB3 H1-8 SIM2 HNF4A SLC6A12 TMIGD2
SGCA PHOSPHO1 IL37 BEST3 THBD GPCPD1 SERPINB5 C6orf163 TYR TLE5 LHX5 LMNTD1 PCDHA2 TNFRSF6B NRN1 TBX15 OPRM1 RANGAP1 SCG2 GYPA FAM81B EVPLL IYD HEPN1 OR5B2
STK10 CLIP4 FEZF2 CDC27 HSD17B2 HERC3 CHLSN EMC8 SPINT3 ANGPTL8 DNASE1L2 DNTT ICAM2 SLC15A5 RPL12 F5 ITGBL1 MYOM3 SLC13A5 CTPS2 TBCE STMN4 SRPX2 SPAG6 HHLA2
PNLDC1 MOS EPB42 IFNK NANOS1 C1orf50 DHDH GRIN3A PTCD2 FCN1 CLEC4D NAA40 EMCN CCDC9B MLANA CCT3 SERBP1 ADAMTS12 OPN5 TBC1D21 GLT1D1 TTLL2 COMMD7 PRSS57 GYS2
GFAP ASB11 RIIAD1 MYO7B VAMP1 CEACAM8 APOL1 ARX STYXL1 ZFP57 HGD STK38 DSC3 PCDHGB4 C1GALT1C1 LYZL6 CROCC2 CYP4F8 CATSPERH PKNOX2 SREBF2 ELAVL4 C16orf89 NUTM2F KCNJ9
PROP1 DMKN OR2A5 DLX6 LOXL3 SLC46A2 C22orf42 FBXO4 TST RECQL5 CYP2W1 PLA2G2C TTC9B STAMBPL1 DPEP2NB LTB CXCR6 PIMREG ZNF556 SLC35D3 ANKRD33 SPRY1 NANS IMPG1 GANC
OTUD6A SMIM28 CACNA1S KCNN4 MRPL41 LGALS4 TRAPPC3L OLFM4 ZNF793 FGF12 ZNF703 CTSS GPR22 HSF4 C5orf15 HNF1A AJM1 TRNT1 ART5 TMEM233 IRX4 CGB2 POF1B CLEC5A RASAL3
CCDC77 TRMT10A
